Organism: Homo sapiens
Source: Harmonizome dataset Carcinogenome Chemical Perturbation Carcinogenicity Signatures
Set type: small molecule perturbation
Association: gene-small molecule perturbation associations by differential expression of gene following small molecule perturbation
Measurement: gene expression by L1000 assay

Increased expression (35):
BTK, SSBP2, CCDC92, IFNAR1, POLE2, IKBKE, PPOX, TIMM22, PLSCR1, SLC35A3, ABL1, ABCF1, CD69, CASP7, SYT2, EVI2A, EVI2B, DENND2D, DPF3, PUS7L, ZNF85, AGR2, UGDH, AVEN, SV2B,
FOXF2, PXMP2, SASH3, CENPE, CD3D, CD52, HSD17B11, APOL6, BCL2A1, FAM193B

Decreased expression (18):
- PUF60 (poly(U) binding splicing factor 60)
- CTNND1 (catenin delta 1)
- ANKRD10 (ankyrin repeat domain 10)
- YME1L1 (YME1 like 1 ATPase)
- CLPX (caseinolytic mitochondrial matrix peptidase chaperone subunit X)
- THAP11 (THAP domain containing 11)
- SCRIB (scribble planar cell polarity protein)
- SQSTM1 (sequestosome 1)
- GAB2 (GRB2 associated binding protein 2)
- STK25 (serine/threonine kinase 25)
- POLG2 (DNA polymerase gamma 2, accessory subunit)
- ZNF7 (zinc finger protein 7)
- GPAA1 (glycosylphosphatidylinositol anchor attachment 1)
- GRAMD1C (GRAM domain containing 1C)
- SULT1E1 (sulfotransferase family 1E member 1)
- KIN (Kin17 DNA and RNA binding protein)
- SF3B2 (splicing factor 3b subunit 2)
- GALK1 (galactokinase 1)

Gene set: CRCGN015_MCF10A.TP53.M_24H:L22
carbon-tetrachloride 98.3 um perturbation at 24 h in MCF10A.TP53.M (Carcinogenome)
